CPC019 A375 6H-BRD-K67870070-10.0
Homo sapiens, Enrichr library LINCS L1000 Chem Pert

Set type: genes differentially expressed after treatment with a drug or compound
Resource: https://clue.io/

Up-regulated or higher (82):
DDR2, ADAM17, ATRAID, INTS9, NR2F6, ZNF862, ATP2B1, CALM1, CCKBR, AURKA, EHMT1, ZNF83, ST3GAL6, CYLD, CHRNA4, AFF1, PPIL2, COL19A1, AOX1, ALOX5AP, BCLAF1, CTBP2, ATP6V0E1, ARHGEF6, CORO1A,
KIF18B, ASPN, MIA2, CDH6, VAMP3, CACYBP, LOX, ATG9A, ARFGAP1, TACC2, TCERG1, NCR1, GMDS, ASIC2, ENSA, CPN2, ITGB2, DDX18, PLK1, QKI, KCNMA1, CEP68, ABCF2, PMP22, HRC,
PSMD10, CCL18, AP2B1, GPR63, CCHCR1, NPAT, DBP, H2BC8, CLU, RAC2, PMPCA, RARB, ITGB3, FOXI1, DLEC1, ALDH7A1, ESD, ITGA1, EZH2, ITGA10, GP2, INF2, NPBWR2, TBXA2R, PAGR1,
EPS8, MPC2, ZNF329, CCL5, CYP4A11, PNLIPRP2, ANKRA2

Down-regulated or lower (25):
- PPID (peptidylprolyl isomerase D)
- CASP1 (caspase 1)
- TATDN2 (TatD DNase domain containing 2)
- RRP1B (ribosomal RNA processing 1B)
- ABCE1 (ATP binding cassette subfamily E member 1)
- SLC29A1 (solute carrier family 29 member 1 (Augustine blood group))
- ZFAND5 (zinc finger AN1-type containing 5)
- INHBE (inhibin subunit beta E)
- HAX1 (HCLS1 associated protein X-1)
- ICOS (inducible T cell costimulator)
- IFT81 (intraflagellar transport 81)
- CALML3 (calmodulin like 3)
- CALML4 (calmodulin like 4)
- IGF1R (insulin like growth factor 1 receptor)
- KCNA6 (potassium voltage-gated channel subfamily A member 6)
- PTPN13 (protein tyrosine phosphatase non-receptor type 13)
- NRIP3 (nuclear receptor interacting protein 3)
- GP9 (glycoprotein IX platelet)
- IQCH (IQ motif containing H)
- ZXDB (zinc finger X-linked duplicated B)
- ADH5 (alcohol dehydrogenase 5 (class III), chi polypeptide)
- CSNK1D (casein kinase 1 delta)
- PLSCR2 (phospholipid scramblase 2)
- PRKCI (protein kinase C iota)
- HFE (homeostatic iron regulator)
